sapphyrin PCI-2050 (2.5 μM) 9855235 human GSE6400 sample 3102
Homo sapiens, Enrichr library Drug Perturbations from GEO

Study: GSE6400
Set type: genes differentially expressed after treatment with a drug or compound
Resource: http://www.ncbi.nlm.nih.gov/geo/

Up-regulated or higher (332):
ACACA ACLY ACP1 ACTB ACTG1 AGAP10P AGAP7P AHCY AKR1C2 AKR1C3 ALDH1A1 ALDH2 ALDH3A1 ALDOA ANP32B ANXA2P2 ANXA4 AOPEP ARPC3 ATP5F1A ATP5F1B ATP5F1C ATP5MC1 ATP5MC2 ATP5MC3
ATP5MG ATP5MJ ATP5MK ATRAID BANF1 BASP1 BLVRB BSG BTF3 C19orf33 C1QBP CCNI CCT3 CD81 CDIPT CFL1 CHCHD10 CHCHD2 CHMP2A CHP1 CIAO2B CKS1B CLIC1 CLTA CNTNAP3
COASY COX5A COX5B COX6B1 COX6C COX7A2 COX7A2L COX7B COX7C COX8A CS CYP24A1 DAD1 DBI DDX39B DHRS3 DSTN ECHS1 EEF1A1 EEF1A1P9 EEF1A2 EEF1B2 EEF1G EEF2 EID3
EIF3D EIF3E EIF3H EIF3K EIF4H ELOB ENO1 EPHX1 ERH FAU FBXW10 FTH1 FTH1P5 G6PD GABARAP GABARAPL2 GAPDH GATD3 GDF15 GHITM GLO1 GNG10 GOLPH3 GOT2 GPRC5A
GPX4 HIF1A HLA-DMB HMGN1 HNRNPA1P10 HNRNPC HORMAD1 HSBP1 HSP90AB1 HSPA8 HSPB1 IDH3B IFITM2 IGFBP4 INSL4 JTB JUND KARS1 KDELR1 KDELR2 KRT10 KRT8 LAMTOR1 LAPTM4B LASP1
LDHA LDHB LETMD1 LGALS1 LINC00473 LINC00847 LOC100509961 LOC399491 LOC728825 LTA4H LUZP6 MAGED1 MIR22HG MIR663AHG MRFAP1 MRPL18 MRPL53 MSN MT-ND6 MTCH1 NACA NAP1L1 NAXD NBPF14 NBPF15
NBPF9 NDUFA1 NDUFB3 NDUFB4 NDUFB5 NDUFB9 NDUFS5 NDUFV1 NDUFV2 NEDD8 NGRN NME1 NME1-NME2 NNMT NPM1 NQO1 NRIP1 NSA2 OLA1 OST4 OXA1L PDIA4 PFN1 PFN2 PGAM1
PHB2 PILRB PKD1P1 PKM PLP2 POLR2G POLR2J PON2 PPIA PRDX1 PRDX5 PRDX6 PRPF3 PRR13 PSMA1 PSMA6 PSMB3 PSMB4 PSMC4 PSMD8 PSME2 PTGES3 PTP4A1 PTP4A2 PTRHD1
QARS RAB5IF RABAC1 RACK1 RBMX RCN1 RHOA RNASEK RNPEP RPL10A RPL11 RPL12 RPL13 RPL13A RPL13AP6 RPL14 RPL17 RPL18 RPL18AP3 RPL19 RPL21 RPL22 RPL23 RPL23A RPL24
RPL26L1 RPL27 RPL28 RPL29 RPL3 RPL31 RPL32 RPL34 RPL35 RPL35A RPL36AL RPL38 RPL39 RPL4 RPL41 RPL6 RPL7 RPL9 RPLP0 RPLP0P6 RPLP1 RPLP2 RPS13 RPS14P3 RPS15
RPS15A RPS16 RPS19 RPS2 RPS20 RPS21 RPS23 RPS24 RPS25 RPS26 RPS27L RPS29 RPS3 RPS3A RPS4X RPS4Y1 RPS5 RPS6 RPS8 RPSA RTN3 RTRAF S100A4 S100P SCP2
SEC11A SEC13 SEC61G SELENOW SHC1 SLC25A3 SLC25A5 SLC25A6 SLC39A10 SLIRP SMIM26 SMOX SNHG6 SNRPD2 SNRPG SNURF SOD1 SPCS1 SPINT2 SQOR SRP68 SRP9 STEAP1 STRA13 TAGLN2
TALDO1 TCEAL4 TGFBI TIPARP TKT TMA7 TMEM147 TMEM205 TMSB10 TMSB4X TPI1 TPT1 TRMT112 TST TXN UBA52 UQCRB UQCRC1 UQCRC2 UQCRFS1 UQCRH UQCRQ UTP3 VDAC2 VIM
VPS28 XRCC6 YTHDF1 YWHAB YWHAQ YWHAZ ZNHIT1

Down-regulated or lower (268):
AARS1, ACBD5, ACVR1, ADM, ADORA2B, AGTR1, AHNAK2, AHR, AKR1C1, ALDH3A2, ALX1, AMD1, AMIGO2, ANKRD49, ARCN1, ARL4A, ATF4, ATP2A2, ATP6V1B2, B4GALT5, BAMBI, BET1, BEX3, BHLHE40, BLCAP,
BLOC1S2, BTG1, C14orf119, C5, CALU, CCN2, CCNG1, CCT2, CD164, CD63, CDC123, CDK7, CDKN1B, CEBPB, CEBPZ, CFHR1, CKS2, CLDN12, CLK1, CNEP1R1, CNTN1, COPB1, CTBP2, CUL3, DCAF6,
DDIT4, DDX17, DDX3X, DHX15, DHX32, DKK1, DLD, DNAJA1, DNAJB1, DNAJB9, DSG2, E2F6, EDN1, EFR3A, EIF1, EIF2A, EIF2S2, EIF4A2, EIF4A3, EPDR1, ERRFI1, FAM107B, FASTKD3, FLRT3, FOXQ1,
FSAF1, FTL, GARS1, GAS5, GCNT3, GLIS2, GNL3, GOLPH3L, GORASP2, GOSR1, GTF2B, H2AZ1, H3-3B, H3P6, HBP1, HERPUD1, HHEX, HNRNPA0, HNRNPA1, HNRNPA3, HNRNPAB, HSPA13, IARS1, ID1, ID2,
IER3, IER5, IGFBP3, IMP3, INAVA, INHBB, IRF2BPL, ITGB1, KCNJ2, KIF5B, LBR, LEMD3, LHX8, LOC100131564, LOC100288985, LUC7L3, MAK16, MAPK6, MAT2A, METTL23, MFAP1, MID1, MIR21, MITF, MKNK2,
MLPH, MORF4, MORF4L1, MT-ATP6, MT-CO1, MT-CO2, MT-ND2, MT-ND3, MT-ND4, MTHFD2, MTUS1, MYADM, MYC, NARS1, NCOA7, NDUFA13, NDUFC2, NEK7, NET1, NME7, NOC3L, NOL11, NORAD, NPTN, NTS,
NUDT19, NUFIP2, OAT, ODC1, OGT, PAPSS2, PARP1, PCED1B, PCNA, PDCD10, PDE4B, PDIA5, PDK4, PIAS1, PKDCC, PLA2G4A, PLCXD1, PLEKHA1, PLK2, PMAIP1, PNMA1, PNPLA8, PNRC1, POLR2B, PPP1CC,
PPP1R15B, PRAG1, PSAT1, PSMC6, PSMD12, PSMG2, PTGS2, PTPRO, RABGGTB, RAP1B, RASA1, RASSF3, RBM23, RBM39, RDH10, RFK, RGS2, RHOBTB1, RHPN2, RIN2, RND3, RNF135, RNF139, RNF145, RNF19A,
RPS6KA3, SAT1, SCAF8, SDCBP, SEC24B, SEMA4B, SEPHS2, SGK1, SINHCAF, SLBP, SLC30A1, SLC38A1, SLC38A2, SLC3A2, SLC40A1, SLC71A1, SLC7A11, SLC7A5, SLTM, SMARCAD1, SMNDC1, SNHG1, SNHG16, SNHG8, SNORD104,
SRSF1, SRSF2, SRSF5, SRSF7, STAM, STEAP2, TBPL1, TFRC, TGFBR2, THAP12, TM2D3, TM4SF1, TNFRSF1A, TNS3, TOB1, TRA2B, TSC22D1, TSKU, TSPAN13, TUBA1A, TUBA1B, TUBA1C, TUBB4B, TVP23B, TXNDC5,
TXNIP, TXNRD1, UBC, UBE2Q2, UGDH, USP3, VMP1, VPS4B, WDR82, WWTR1, XPOT, ZBED5, ZC3HAV1, ZCCHC8, ZFAND5, ZFP36, ZNF146, ZNF217
